Gene list: IL13RA2
Species: Homo sapiens
Database: Harmonizome dataset LINCS L1000 CMAP CRISPR Knockout Consensus Signatures
Description: interleukin 13 receptor, alpha 2. The protein encoded by this gene is closely related to Il13RA1, a subuint of the interleukin 13 receptor complex. This protein binds IL13 with high affinity, but lacks cytoplasmic domain, and does not appear to function as a signal mediator. It is reported to play a role in the internalization of IL13. [provided by RefSeq, Jul 2008] (NCBI Entrez Gene Database, 3598)
Link: https://ncbi.nlm.nih.gov/gene/3598
Set type: gene perturbation
Association: gene-gene associations by differential expression of gene A following perturbation of gene B
Measurement: gene expression by L1000 assay

Increased expression (249):
GNAS, MAP7, WASHC4, COL11A1, ASPN, TXNDC9, BMP4, MET, NNMT, COL10A1, SMC1A, ISG20, OXA1L, GOLGA8A, POSTN, ADIRF, CKS2, GNG11, SMARCA1, LUM, SPOCK1, XIC, CTSZ, S100A10, GULP1,
DUSP2, SOX11, CHAC1, IFI27, SEMA6A, GUCY1A1, SLC38A1, INHBA, TBX3, PLAAT3, ANO1, ASPH, COMP, SLC1A1, DNAJA1, ISG15, ZNF281, MYO5C, LRRC15, CD52, CRIP1, KRT7, DMTF1, LIMS1, IFIT1,
CD200, ATP6V1D, IL13RA2, PPARG, ARHGEF12, POLR2D, TRIM22, LOX, WDR19, F13A1, BTF3P11, TMEM243, PTN, CHMP5, SH3BP4, DDX3X, GPX1, ZNF721, FNDC3A, GUSBP3, CALD1, TRAM1, EIF6, RGCC, F5,
SC5D, ARHGAP29, PNN, PEG10, KRT8, CERS2, VCAN, DDX21, ATP6V1C1, PTGIS, ZNF160, EIF5B, CTSB, TMEM47, SNAI2, ABHD3, CPA3, CCNB1, HLA-DPA1, CXCL13, EVI2A, MSX1, GBP2, STX7, SLC38A2,
IKBKE, HSPH1, EMP1, ANKRD28, PHACTR2, TCF12, PDP1, AGT, BET1, HPGD, HLA-DRA, HSD17B6, TMEM204, PTPRD, SLC2A5, WASF1, PRRG1, SH3TC1, CHN1, HOXC6, FDX1, F2RL1, HEY1, CEMIP, MIR22HG,
IFI16, MOB4, SIRT3, MAN1A1, SULF1, FAM13B, LTBP2, PDCD10, ANXA10, RARRES2, KLF10, CLEC2B, UGT2B15, TNFAIP1, LRP2, EFR3A, ID2, SPRR3, BBX, ENY2, PXDN, MAGEA3, TCF7L2, SAR1B, SYT17,
KDM6A, ENTREP1, HOXD1, MERTK, BAALC, ID1, AGO3, RUFY3, EGFL6, NKTR, TMEM126B, ALDH1A1, RRAGC, SERPINI1, DKK1, NFATC1, TNFSF4, ETS2, GNAI1, NNT, CST1, MCM2, LY96, TLR4, FNBP1L,
PDE4DIP, PPFIA1, HMBOX1, NPR3, CUL1, CNIH1, KCNS3, PMAIP1, ZFYVE16, GARS1, RANBP2, FOXF2, DNMT3A, CHIC2, PTS, SWAP70, STAT1, COL5A2, TIMP3, CIAO3, OAS2, RAB1A, LAMTOR3, SRSF5, METTL3,
TWF1, PNISR, DEPTOR, MKNK2, TAF1D, CXCL10, MXRA5, CHORDC1, PLOD2, PHYH, NOTCH2NLA, TOPORS, ALDH2, PRDX3, ARHGAP32, CORO1C, MRPL13, SNX11, ANXA1, AKAP9, LONP2, PDGFRA, TARDBP, MYO1B, DDX17,
UGT2B17, HNRNPA1, R3HDM4, NTM, CD163, GREM2, C21orf91, AKAP17A, HMGCS2, JPT2, PSMA6, S100A2, RSRC2, MED23, SLC35G2, HGF, DHX15, AGO2, EIF2S3, VPS35, PCP4, TARS1, RTRAF, ENPP1

Decreased expression (250):
LCN2, RPS4Y1, S100A9, NFATC3, PLBD1, S100A8, PDZK1IP1, EIF1AY, CYP1B1, CSTA, CCL5, CASP10, KDM5D, SERPINE2, SNCA, BEX1, SFRP1, OLFM4, PTGS2, MMP9, CCL20, BIRC3, LTF, RNF167, S100A12,
PRG2, GAPDH, MMP7, AOC1, WDR7, MUC5B, FCGBP, ENO2, KLK11, NKG7, QPRT, EPHB2, GALC, TRIB2, KYNU, RARRES1, GUCY2C, PRUNE2, H1-2, PCSK1N, CA12, PFKL, ALOX5AP, HBD, RASGRP1,
STUB1, BLVRB, POLR2I, BPI, GPR65, AK4, IDH2, PKM, GABRP, CDH1, NDRG2, NDRG1, DDX3Y, MYO1F, CDC20, LGALS1, FLNA, RAPSN, TNIP1, LGALS3, ITGA4, CST3, PSTPIP2, NEO1, IPO13,
CRISP3, FGR, TARP, INAVA, SERPINB2, CXCL5, PITX3, DLK1, TGFA, TP53I11, CAPNS1, ANO10, TNNT1, ACTN1, CDC42EP4, IGFBP2, SLC4A4, PLD3, MATK, SLC25A11, BBLN, NQO1, EMP3, PEG3, RNASE3,
CYP1A1, FUS, DEFA4, CXCL12, CES1, DES, CXCL1, RNASE2, TEAD4, CLC, FCER1A, DPEP1, PRDX4, NTS, NPEPL1, C7, ATP1A1, GLO1, EPHX1, WT1, TNNC2, FABP7, CEACAM8, AHSP, FCN1,
MT1G, CTSG, STEAP3, CRYAB, DHRS3, LY75, ITK, FXYD2, SLPI, MT1E, GSTP1, LCP1, MT1HL1, PI3, BANK1, SLC16A3, USP9Y, LYZ, PADI2, TMED9, PTK2, HSD11B2, COXFA4L2, ACP5, KHK,
MT1F, TARBP1, DNPH1, TSPAN7, ALDH3B1, CBS, CAMP, NCF2, DIRAS3, MYBL2, BCL7C, NLGN4X, XCL1, MCOLN1, PRR7, DEFB1, KLRB1, TRPV2, FECH, TSPAN4, KLHDC3, FOXD1, CLEC11A, S100P, MYBL1,
TCN1, C5AR1, GP1BB, RELN, NT5E, DENND2B, CLIC1, ALAS2, LPCAT1, OGFOD3, CXCL3, RNF187, S100A7, RNASE6, AZU1, PDLIM2, EMD, KLF5, RNF144A, CARMIL1, ODC1, CLDN3, PYCARD, PIP5K1B, ADD2,
ITGB2, ACTG2, CDKN2C, G6PD, ITGAM, CLSTN3, SSBP2, NOTCH3, ADAMTS1, XK, SPART, NAMPT, SLC5A6, SPRED2, CIZ1, RIN1, MGP, IGFBP5, DHRS9, ANPEP, TMEM164, S100A6, CTSW, IL32, KCNH2,
NELL2, JCHAIN, SERPINB6, DHCR24, KHSRP, RRBP1, PTPRN2, PNMA2, DMBT1, CYP4F3, FGFBP1, BASP1, FADS1, IL2RG, AKR1B10, ALDH3B2, LGALS2, SLURP1, CLTB, ELAVL3, GALNT12, KCTD12, GPX3, SPOCK2, AZGP1
